Organism: Homo sapiens
Source: Enrichr library LINCS L1000 Chem Pert
Set type: genes differentially expressed after treatment with a drug or compound
Resource: https://clue.io/

Up-regulated or higher (38):
- GATA3 (GATA binding protein 3)
- COX7C (cytochrome c oxidase subunit 7C)
- C2orf68 (chromosome 2 open reading frame 68)
- PEA15 (proliferation and apoptosis adaptor protein 15)
- TMEM258 (transmembrane protein 258)
- CBFA2T2 (CBFA2/RUNX1 partner transcriptional co-repressor 2)
- ERLIN1 (ER lipid raft associated 1)
- BIN3 (bridging integrator 3)
- CYFIP1 (cytoplasmic FMR1 interacting protein 1)
- MVB12B (multivesicular body subunit 12B)
- EP400 (E1A binding protein p400)
- FTSJ1 (FtsJ RNA 2'-O-methyltransferase 1)
- RASL10A (RAS like family 10 member A)
- ADCY2 (adenylate cyclase 2)
- EHD1 (EH domain containing 1)
- C6orf62 (chromosome 6 open reading frame 62)
- NAXD (NAD(P)HX dehydratase)
- BATF (basic leucine zipper ATF-like transcription factor)
- FAM149B1 (family with sequence similarity 149 member B1)
- ADGRB1 (adhesion G protein-coupled receptor B1)
- CHRDL1 (chordin like 1)
- MAPKBP1 (mitogen-activated protein kinase binding protein 1)
- NOTCH1 (notch receptor 1)
- BHLHE40 (basic helix-loop-helix family member e40)
- CPA2 (carboxypeptidase A2)
- DSG2 (desmoglein 2)
- VCAM1 (vascular cell adhesion molecule 1)
- ABCC3 (ATP binding cassette subfamily C member 3)
- DLGAP4 (DLG associated protein 4)
- CLPX (caseinolytic mitochondrial matrix peptidase chaperone subunit X)
- ADH5 (alcohol dehydrogenase 5 (class III), chi polypeptide)
- CDHR1 (cadherin related family member 1)
- ACRV1 (acrosomal vesicle protein 1)
- GNB5 (G protein subunit beta 5)
- DLGAP1 (DLG associated protein 1)
- BAHD1 (bromo adjacent homology domain containing 1)
- CACYBP (calcyclin binding protein)
- PMS2P5 (PMS1 homolog 2, mismatch repair system component pseudogene 5)

Down-regulated or lower (9):
- ABHD2 (abhydrolase domain containing 2, acylglycerol lipase)
- ATP5MJ (ATP synthase membrane subunit j)
- BRD3OS (BRD3 opposite strand)
- CYP2C9 (cytochrome P450 family 2 subfamily C member 9)
- FAT1 (FAT atypical cadherin 1)
- GCAT (glycine C-acetyltransferase)
- GMDS (GDP-mannose 4,6-dehydratase)
- HTR5A (5-hydroxytryptamine receptor 5A)
- KATNA1 (katanin catalytic subunit A1)

Gene list: CPC004 MCF7 6H-terfenadine-10.0
